# CRCGN017_MCF10A.WT.HP_24H:L15

Organism: Homo sapiens
Source: Harmonizome dataset Carcinogenome Chemical Perturbation Carcinogenicity Signatures
Set type: small molecule perturbation
Association: gene-small molecule perturbation associations by differential expression of gene following small molecule perturbation
Measurement: gene expression by L1000 assay

2-nitropropane 10.98 um perturbation at 24 h in MCF10A.WT.HP (Carcinogenome)

Increased expression (55):
SNAP25, WIF1, PTGS2, SLC37A4, GPER1, SPAG4, MAP7, NEFM, STMN2, NEFL, NSG2, SNAP91, CHGB, TAC1, ACSM5, DENND2D, SYT1, RUNDC3A, GRIA2, LETMD1, LGI1, GNG3, EFNA3, SLC12A5, INTS3,
SYN1, ATP6V1G2, RUNDC3B, TRIP6, ENPP2, ATP1A3, NUDT9, VSNL1, PCBD1, RGS7, ZIC1, CDH18, ACTL6B, ASPA, OGDHL, SCG3, POLL, ETNPPL, CACNB2, SCG2, ESRRG, GABRA1, GPM6A, MXD3, ABCC8,
ERMP1, CTNNA2, PNPO, GABRG2, FKBP5

Decreased expression (46):
CCNB2, TUBB6, SGK1, MT2A, HMG20B, RNF111, TIMM17B, ELAC2, GDF15, COPS7A, FJX1, TGFB1I1, HS2ST1, CCT5, POLR2M, KRT14, MSN, TCF12, ANXA2, MT1X, RBM15B, NMRK2, IL7R, HEMK2, TNNC2,
TTI2, TPRA1, INTS14, NAA16, HIF1A, TXNRD1, HMG20A, ANKRD10, RNF144A, PRRX1, METTL1, JADE3, MYL2, NOPCHAP1, GRK3, UCMA, WASHC4, ABCB9, MYL1, SNX7, BRD9
